Organism: Homo sapiens
Source: Harmonizome dataset LINCS L1000 CMAP Signatures of Differentially Expressed Genes for Small Molecules
Set type: small molecule perturbation
Association: gene-small molecule associations by differential expression of gene following small molecule perturbation
Measurement: gene expression by L1000 assay

Increased expression (20):
EEF1A2 MAP1B EYA1 TCN1 COCH FLNA MT1X H1-0 ALCAM ATP1B3 CADM1 INPP4B ARPP19 MT2A HMOX1 1060P11.3 SOX11 TXNRD1 SLC7A11 GNAS

Decreased expression (12):
- ACSL3 (acyl-CoA synthetase long chain family member 3)
- ANXA4 (annexin A4)
- C2CD5 (C2 calcium dependent domain containing 5)
- C6orf62 (chromosome 6 open reading frame 62)
- CFB (complement factor B)
- EIF1AX (eukaryotic translation initiation factor 1A X-linked)
- HSPA1A (heat shock protein family A (Hsp70) member 1A)
- SEL1L3 (SEL1L family member 3)
- SELENOP (selenoprotein P)
- SPARCL1 (SPARC like 1)
- SRGN (serglycin)
- TSPAN8 (tetraspanin 8)

Gene list: BRD-K95495709_-666_A375_6.0_h_10.0_um
